Gene list: GSE128076 1 V 0 DOXYCYCLINE HUMAN
Species: Homo sapiens
Database: Enrichr library RummaGEO DrugPerturbations 2025
Study: GSE128076
Set type: genes differentially expressed after treatment with a drug or compound
Resource: https://rummageo.com/

Up-regulated or higher (480):
CNTN2, TMEM132B, PIH1D1, FIZ1, FBXL3, ATP6V1B2, PROZ, NF1, NOTCH2NLB, ZNF84, PPP1R37, FOXD4, ZNF586, PLEK2, ZNF432, TAS2R10, FBXW9, ZNF814, SSH2, KRABD2, C19orf18, FBN1, TRPM7, EXOC3, SDHA,
ID2, SLITRK5, C5orf34, COL12A1, NCOR1, YJU2B, ZSCAN22, MZF1, ZNF836, SLC16A7, ZIC1, KCNAB1, TEFM, TTLL11, SLC2A11, CSNK1G1, PVR, NAA16, SPEF2, DNM2, UBE2A, SOX15, CDKN1B, TAOK1, UEVLD,
SRD5A1, SPECC1, ZNF559, GTF2F1, TOX4, ARHGEF18, CHMP1B, ZNF320, PPP6R1, ZNF561, DEDD2, CYB5D1, EPHA6, HYDIN, RAMAC, PDPR, LIG4, EOMES, THBS4, NPY2R, DDX52, ZNF175, METAP2, ZNF426, ARNT2,
TPP2, PPP3CA, RDH13, RBM26, RICTOR, DNM3, ADAM12, ODAD3, ZGLP1, IGFBP3, FGFBP1, ZNF112, PCDHGB7, HOMER2, INTU, CSPP1, ANKRD10, THBS1, PTK2B, ELOF1, CRLF3, THSD1, CYLD, CHRM3, LGALS8,
DMPK, H3C7, CKAP2, ZNF808, RYR3, OAZ3, VWA8, PMFBP1, METTL16, TVP23C-CDRT4, ARHGAP9, E2F8, PCDHGB5, TMEM272, PCID2, ARGLU1, ZNF799, PCDHAC1, PCDHGA9, SLC25A46, LRIG1, ZNF136, ZNF506, DGKH, ST8SIA5,
VRK3, CSRP1, PCDH10, HSPBP1, FBXL12, H2AC4, SETD2, RCBTB2, TAGLN, LENG8, INPP5K, DEF8, ENKD1, PPIP5K1, C8orf48, CDADC1, MAGEB6, ZNF778, ZNF121, ACTL7A, AP1G1, KCND2, KCNC3, STXBP2, ZNF532,
H2AC11, SPMIP3, ZNF583, CHAMP1, AMOTL2, ZNF791, SYT1, SMTN, ZZZ3, CPEB4, FTL, PCDHGA5, BFSP1, STXBP5L, MMRN2, PCDHGB3, ZNF17, CD160, MYOF, AMOT, ATP9B, EPG5, IKZF3, NKX3-1, POU4F1,
SAMD12, PRKD2, ACADVL, DROSHA, PPFIA2, CLIC2, PCDHGA4, BBS1, CCM2, SPAG5, OBI1, HSPA2, ID3, ECSIT, PCDHGA6, H2BC4, ACTN4, PPP1R12C, PCLO, CLSTN2, ADAMTS16, NOSIP, TIPARP, ZFX, ANKRD18A,
FBXO25, AKAP10, P2RX5, CHTOP, ACTBL2, ZNF557, ASH1L, ALG11, ZIC5, TCF25, ZNF268, DNAH1, ETFB, TSG101, AGO3, FAM184B, BEX5, NEFH, MLKL, PITPNA, CPA4, PCDHA11, HOXA5, ZNF331, ZNF562,
KAT6A, TNK1, CHD3, ZNF490, YWHAE, DMAC2, SECISBP2, NAXD, SUGT1, FOXO1, CARD8, TMEM220, ALPK3, SLC38A7, GRIK3, AACS, TMEM86A, ATPAF2, IL17RE, ZNF317, ZNF823, PDE4DIP, PHLPP2, ZNF419, NUFIP2,
ZNF577, SMAD9, NAV2, SYNRG, BMPR2, FDX2, ZNF224, HBE1, MARVELD2, UBAP1L, NIPBL, GJB3, ZIM3, ATOSA, CTAGE8, TRHR, NEXN, AVIL, ERVMER34-1, DMWD, ZNF134, IRF3, SEMA4D, VWCE, ZNF329,
CLN5, RB1, SPTY2D1, CFAP69, ZNF547, CRISPLD2, GHR, CYB5D2, SARM1, HOXA6, EMILIN2, ZNF677, KCTD9, ZNF211, GPR32, LDHC, SUCLA2, NKX6-2, GARIN1A, GTF2IRD2B, ZNF266, ZNF304, HPS5, MPDU1, TSC1,
CHFR, USP17L7, INTS9, IGSF22, ZKSCAN7, ZNF440, ZNF717, RIMS2, ANKLE2, PM20D1, DKK1, PPP3R2, CHMP2A, MXD1, UBE2S, ASB9, RNF227, EPHA5, GTF2H1, XKR6, LMO7, CORIN, POLR2A, GALNT15, SPRYD7,
SUSD5, DECR1, SH2D4A, AKAP11, ZFHX4, NSD3, ISL1, EFNB2, SYMPK, SAE1, USP6, ZNF671, PROSER1, HTATIP2, CEMIP, CC2D2A, C3orf38, HMX2, CYP7B1, SAXO2, QTRT1, CFAP44, CDC16, PICALM, TEX14,
SCGB2B2, LYPD1, EXOC6B, VWC2L, PNKP, NAT8, ORC6, ARHGEF7, SLC16A4, ZNF26, PCDHGB4, C2CD2, EDNRB, RFTN2, ZNF154, MYCBP2, WDFY2, PTCHD1, PCDH8, GOSR1, HS3ST5, PARVA, NAPSA, MRPS30, PRMT3,
B3GALT1, GPR108, ATG4D, GAD1, RNF167, ZNF773, MCOLN3, CENPT, NLRP14, ERAL1, ZZEF1, RAB17, ANKFY1, LUZP1, CCDC190, HMOX1, ZNF841, MSH4, TBC1D3B, DOK6, CD1D, CCN2, NOSTRIN, INO80D, PCDHA13,
ACTRT3, BMP1, ARHGEF1, ZNF776, ZNF654, PCDHA12, NHLRC3, GLIPR1, MTMR9, ZNF350, VN1R1, ZNF324, FAM111A, RIPK1, TACC1, ZNF543, HRNR, COG8, NXPH2, ZNF587, POLN, SNORC, TBC1D3L, CHD9, MPRIP,
POLDIP2, NFAT5, CYTH2, TMEM215, CPLX2, ZNF845, DCUN1D2, SYT10, ZNF132, PRKAR1B, ULK2, AMY2B, FAM13B, TP53INP1, PCDHA10, KYNU, SPSB1, ZNF653, DUSP14, ZNF582, ZNF765, TRIO, CARD6, ZNF460, APOM,
ZNF507, MCOLN1, LRRN1, SERP2, MYH10, RYR2, ZNF880, SEPTIN14, VPS53, SUPT20H, PEAK1, PCDHGA12, MCTP2, ZNF10, ZC3H13, SLC25A37, ZFYVE1, ZNF701, ZNF610, ZNF418, ZBTB35, CD101, GOLGA7, MLNR, ACYP2,
CD226, RIC3, SMYD4, ZNF140, SNX19

Down-regulated or lower (691):
TMEM37, NAA20, WDR45B, E2F1, PWWP2B, ANGPT1, OGFR, B4GALNT4, TRIM8, SMARCD2, ZNF146, MARCHF9, ABCD2, GSC, RUNX2, ERGIC3, TMEM186, KDM1A, TRIB1, PWWP3A, SLC35D3, SH3PXD2B, PPP1R9B, BRSK2, USP48,
GPRIN3, ALDH1B1, HINT3, TENM1, SP8, SQLE, DIRAS1, UBE2I, HLA-DOA, C2CD4A, RNLS, TKT, SLCO4A1, OBSL1, RAB11FIP3, FSCN1, LPAR1, STARD4, PAXIP1, DEXI, RAB22A, PRPS2, LY6E, BEND4, TMEM161A,
TBC1D16, ZNF598, NT5C, LRRC20, SHC3, HMX1, LRPPRC, BAALC, GRID1, PCYT2, ARL2, TCFL5, BTN3A3, NEMP2, RPL27A, NIPSNAP2, SMIM45, DUSP22, BAHCC1, IRX3, SH2B2, RPS27A, BCL2, MAGEH1, CCDC85B,
CYP26B1, RNPEP, PDE10A, ST3GAL5, MMAB, GABRD, POLD2, CARD10, KIAA0930, EEF1D, PCSK1N, GK, FOXA2, GPR153, PGK1, SUCLG2, FADS2, WNT3, WDR12, TRPC4AP, B3GAT2, PNPO, STK11, RPUSD3, OLIG1,
RPS7, OXA1L, POLR3E, ZSCAN32, FYN, MRPS34, ADCK2, MAGEF1, QPRT, CPNE1, RBSN, CIRBP, PACSIN3, RPL21, MEX3D, RAPGEF4, STXBP6, MGAT4B, PCYOX1L, ELOB, LRATD2, HES6, LITAF, PTMA, GSPT1,
PLCH1, TARBP1, KAT8, PNPLA3, TM9SF4, ADAMTS3, PRKCH, BCAS4, C8orf34, LRRC45, MSMO1, FREM1, MRAP2, SLC25A37, SOX18, PRKCSH, HSP90AB1, CDX2, IDI1, ECI1, ALDH18A1, PRNP, METTL3, BFAR, GABRB3,
RPL12, ALX4, ZNF217, RPS15, SNX10, MID1IP1, EFHD2, SHISA2, TUBG1, PAQR4, VAV3, SNTA1, KNOP1, RPS15A, SLC39A1, KHNYN, NCS1, GLYAT, XRN2, PRELID3B, RMI2, ELMO2, ARID3A, UNC93B1, NCBP2,
SULT1C4, ALDH7A1, UQCRHL, BCL2L2, POLR3K, CENPX, DBNDD2, SPTSSA, NME4, DBI, FBXL19, ZNF710, RPL18A, CYP51A1, NELFB, PRAP1, INSYN1, NHERF2, GABRG1, PRSS12, GID8, TIMP1, DHCR7, PRDM8, C8orf33,
MSL1, SYTL4, MYEOV, RPRM, PLCG1, TMCC3, NCBP2AS2, VIM, H1-10, SALL2, CEP85, ITPRIPL2, MAPK12, CHST14, SLC25A1, PDXDC1, NONO, PBX2, SNCA, MUSK, KCNB2, TMC6, SPRY1, GPSM1, ZFP64,
FUOM, FRRS1, C17orf58, DPH5, UQCRC2, ADCY9, TMEM74B, CHAF1B, PPIF, TMEM171, P3H3, ABCG1, A4GALT, PHF13, B3GALNT1, GINS1, SGPP1, DIXDC1, PIK3AP1, TMEM14C, HMOX2, ARHGEF25, OTULINL, MBOAT1, DCXR,
RPS6KB1, SRSF12, ITPR1, PGGHG, TMEM65, GSTA4, ADA, FEZ2, PTPDC1, HTR1F, CDHR1, DCAF7, TRAP1, HOXB13, HTR3A, SLC26A6, ACSS1, MGMT, AFAP1, WNK3, CD55, ABCG2, ERP29, CCSER1, RPLP2,
NYNRIN, PRR15, GPS1, NKX2-8, ZNF775, TRIM45, DCTPP1, FASN, TSPAN12, SHISA8, MPG, COLEC12, PHC1, NPM1, PAPSS2, GDPD1, SMURF2, CCND1, STAT4, SREBF1, HOMEZ, NOTCH3, SMOX, SLC7A3, TMEM229A,
VDAC2, H1-2, PKDCC, POPDC3, RIMS4, RGS10, HMGB3, SLC39A11, EPB41L1, NAT9, HMGA1, SCML1, CEBPB, DNAH11, JCAD, HAPLN3, SLX1B, TMEM271, EIF3B, SCD, RASSF2, LONRF3, DOC2A, PLEKHG1, TMEM170B,
MRPL30, ZMYND19, FLYWCH2, CUTC, FLYWCH1, GTPBP4, SH3D19, IAH1, GJA3, CILK1, AXIN1, TAFAZZIN, CPSF4, RPS18, C1QL4, MAML3, TRIM71, EIF2D, GPR37, LSM2, TRIM6-TRIM34, GBX1, TM2D3, MCU, RPS10,
SGPP2, LPIN1, FKBP10, GAA, DYNLRB1, C16orf89, VASH2, SDC1, ACLY, NRARP, RARB, SELENBP1, ROMO1, PAM16, AHCY, C2CD4B, RPL22, DNMT3B, LHX2, SLC2A6, MOV10, TMEM179, VPS16, TTPA, CMTM3,
PLCD3, SSH3, ATG10, MEOX1, THUMPD1, GNL3, FLOT1, NPM3, LEMD2, EDARADD, IMPDH2, ROGDI, PIK3C2B, TLX1, TUFM, TYRO3, SH2D5, TNIP1, PHF20, SMIM3, MIMS2, OTUB2, STUB1, BIN1, PRORP,
RALY, ACSS2, RNF187, SLBP, DCLK3, LRP8, TIMP2, ERN1, ACY1, CDCA7, PNMA2, ZBTB41, EDEM2, NCOA3, NEK6, JAG2, SYNGR2, RPS3A, NPTX1, MCRIP2, TLE6, PARN, CIB1, NUDT11, KCNQ2,
IL18, PKMYT1, GRK3, UBE2Z, TBCA, SYS1, NEDD8, CDCA4, ZNF248, PGP, ZMYM3, DPH6, RND2, DACT1, LGR5, PSTPIP2, RPS3, ZBTB25, DMRTA2, RPL3, SAPCD2, F2R, PYCR1, DCAF4, GMPR2,
POLRMT, TSPAN18, ACSL6, TBC1D32, ICAM4, SUDS3, PEX11A, PRPSAP1, INSIG1, CDK9, PDLIM1, AKT1, KLHL14, ANXA6, PRDM13, GLCCI1, NDUFAB1, TFB1M, STMN3, EIF2S2, FGF13, BTBD8, PDE1B, FURIN, EARS2,
ATP5F1D, AMZ2, APEH, MYCL, HAUS4, PRXL2B, VKORC1, LSM14B, PDXP, ZNF730, TOM1L1, ACADS, NELFE, ST8SIA4, ASXL1, RPS26, RPS12, PIGV, LSM4, SPOCK3, KCNG1, EIF6, SEPTIN9, MARCKS, MRGBP,
L3MBTL3, RPL11, GAREM2, GALP, KDM1B, SEMA4B, XYLT2, LRP10, NARS1, SLC22A31, NR2C2AP, SOWAHC, LIMD2, MTMR4, UNK, NUDT10, SCNN1D, CAPN1, DEPTOR, ADGRB1, MERTK, PHB2, IRF2BPL, ADAMTS20, TRABD2B,
RPS4X, SS18L1, RBBP4, SELENON, CREBZF, MNX1, EIF3M, TMT1A, ZBTB16, TENT5A, SRD5A3, SYT17, TCF7L1, VHL, UBL4A, PHACTR3, NHSL1, HNRNPUL2, SSTR5, RPL9, HOXB9, MAP7D2, FEZF1, HMGCS1, ZNF768,
RPL36A, RAB40B, BMP3, APLN, ZNF337, IMPA1, SAMD13, ACSL3, NLRX1, HSPA12A, TRAF7, PECR, ADCY1, SHOX2, UQCC4, AXIN2, SLC2A4RG, LOC102724560, DHRS3, ACSL4, MICAL2, HOXC11, BCAR3, DNAJA3, ARPIN-AP3S2,
ITCH, RPS6KL1, TRIM65, BMP7, KIF26A, PAX9, AMER1, ARL5B, MAN1A1, RBM11, TMEM135, NDRG3, PPP1R26, S1PR1, MXRA7, ARHGAP22, XPO6, SAMD8, FDXR, SLC66A3, LDLR, RPS21, SGSH, SULF2, FOXK2,
RPL27, PFKP, ADAM19, COL5A1, SPRED1, FMNL3, LRRC61, MVD, VGLL3, DBN1, FDPS, KIZ, B4GALT2, ENTPD6, DAAM2, SLC25A3, FGF9, GAMT, GPR173, DSN1, TUBB2B, UQCR11, RPP25, CORO7-PAM16, CSNK2B,
GAS7, AAAS, SLC29A2, GRHL1, MZT2A, PPP2R5D, TBX2, EEF2KMT, LZTS2, ZNF354C, MORF4L2, TMEM51, HHEX, NIBAN1, EIF3L, CEP20, CLDN4, GPM6B, OXLD1, SLC25A6, KLF13, PPP4R4, NSMCE1, CACNA1H, PPP1R14C,
CBX2, ZNF174, RPL38, PAPLN, CHST13, STX2, SEPHS2, TRMT2B, HDAC11, XPO5, MAD2L2, IARS1, IDH2, FAM78A, NES, NFS1, RAB2B, H1-4, NUP85, GDF7, SNX21, RNF144A, NXT1, CABLES2, PUDP,
ANKS6, MTAP, GREM2, TBCD, KLF15, P3H4, INPP5F, CBX1, KCNJ8, ETV4, IL18R1, HDDC3, CACNB4, GNG2, EMILIN3, RNPS1
